Organism: Homo sapiens
Source: Enrichr library LINCS L1000 Chem Pert
Set type: genes differentially expressed after treatment with a drug or compound
Resource: https://clue.io/

Up-regulated or higher (43):
- ABHD4 (abhydrolase domain containing 4, N-acyl phospholipase B)
- ACP3 (acid phosphatase 3)
- ACSL3 (acyl-CoA synthetase long chain family member 3)
- AGTR1 (angiotensin II receptor type 1)
- ALCAM (activated leukocyte cell adhesion molecule)
- ANPEP (alanyl aminopeptidase, membrane)
- AQP3 (aquaporin 3 (Gill blood group))
- AUTS2 (activator of transcription and developmental regulator AUTS2)
- BNIP3L (BCL2 interacting protein 3 like)
- CDK19 (cyclin dependent kinase 19)
- CGA (glycoprotein hormones, alpha polypeptide)
- CLU (clusterin)
- CPB1 (carboxypeptidase B1)
- CSGALNACT1 (chondroitin sulfate N-acetylgalactosaminyltransferase 1)
- CYTH1 (cytohesin 1)
- DNM1L (dynamin 1L)
- DUSP22 (dual specificity phosphatase 22)
- ECPAS (Ecm29 proteasome adaptor and scaffold)
- ENPP2 (ectonucleotide pyrophosphatase/phosphodiesterase 2)
- FAS (Fas cell surface death receptor)
- FNBP1 (formin binding protein 1)
- GPNMB (glycoprotein nmb)
- HSPA1A (heat shock protein family A (Hsp70) member 1A)
- HSPB1 (heat shock protein family B (small) member 1)
- HSPH1 (heat shock protein family H (Hsp110) member 1)
- IFRD1 (interferon related developmental regulator 1)
- MERTK (MER proto-oncogene, tyrosine kinase)
- MSMB (microseminoprotein beta)
- NDRG1 (N-myc downstream regulated 1)
- NR2F2 (nuclear receptor subfamily 2 group F member 2)
- OSBPL9 (oxysterol binding protein like 9)
- P4HA2 (prolyl 4-hydroxylase subunit alpha 2)
- PHACTR2 (phosphatase and actin regulator 2)
- RGS4 (regulator of G protein signaling 4)
- SF3A1 (splicing factor 3a subunit 1)
- SFN (stratifin)
- SLC12A2 (solute carrier family 12 member 2)
- SPP1 (secreted phosphoprotein 1)
- SRSF5 (serine and arginine rich splicing factor 5)
- TARP (TCR gamma alternate reading frame protein)
- TLR4 (toll like receptor 4)
- TRIB2 (tribbles pseudokinase 2)
- TXNIP (thioredoxin interacting protein)

Down-regulated or lower (86):
AMDHD2, ANKRD10, ARHGAP29, ASPH, BEX3, CD200, CD44, CDC42, CDK1, CEP55, CHST2, CKAP4, CNN3, COA3, COL11A1, COPS7A, CSTA, CXCL14, CYCS, DPH2, EIF5A, EMG1, FAM216A, FEN1, FGFR2,
GALE, GINS1, GPX1, HPGD, IGHM, IGKC, IGKV1-5, IGKV4-1, IGL, IGLJ3, IGLV2-23, KCTD12, KRT19, LGR5, LOC100505650, MAD2L1, MEF2C, MELK, MPZL2, MRPL12, MTDH, MZB1, NCAM1, NEB, NT5E,
PAFAH1B3, PDE4DIP, PDZRN3, POLR2L, RAB4A, RGS1, RNF128, RRM2, RUVBL1, RXYLT1, SCGB2A1, SERPINB2, SERPINB9, SERPINE1, SERPINE2, SFRP1, SLC25A11, SLC2A6, SLC37A4, SOX11, TAF10, TBC1D9, TCEAL9, TFPI2, TIMM8B,
TLCD3A, TNC, TOP2A, TPBG, TPI1, TRIP13, TYMP, TYMS, UBE2A, VCAN, ZWINT

Set: LJP006 HEPG2 24H-radicicol-1.11
